Organism: Homo sapiens
Source: Enrichr library LINCS L1000 Chem Pert
Set type: genes differentially expressed after treatment with a drug or compound
Resource: https://clue.io/

Up-regulated or higher (66):
- ABL1 (ABL proto-oncogene 1, non-receptor tyrosine kinase)
- CBFA2T2 (CBFA2/RUNX1 partner transcriptional co-repressor 2)
- ARHGAP28 (Rho GTPase activating protein 28)
- ARFIP1 (ARF interacting protein 1)
- RASGRF1 (Ras protein specific guanine nucleotide releasing factor 1)
- PAK6 (p21 (RAC1) activated kinase 6)
- DNAJC6 (DnaJ heat shock protein family (Hsp40) member C6)
- DDIT4 (DNA damage inducible transcript 4)
- PLS1 (plastin 1)
- CFAP45 (cilia and flagella associated protein 45)
- GSTZ1 (glutathione S-transferase zeta 1)
- DLGAP1 (DLG associated protein 1)
- ATP2C1 (ATPase secretory pathway Ca2+ transporting 1)
- TRAPPC6A (trafficking protein particle complex subunit 6A)
- CRCT1 (cysteine rich C-terminal 1)
- MNAT1 (MNAT1 component of CDK activating kinase)
- CCDC144A (coiled-coil domain containing 144A)
- COPE (coat protein complex I subunit epsilon)
- ISOC1 (isochorismatase domain containing 1)
- CDC14A (cell division cycle 14A)
- RETREG2 (reticulophagy regulator family member 2)
- AAGAB (alpha and gamma adaptin binding protein)
- CAPN10 (calpain 10)
- EPOR (erythropoietin receptor)
- ARID5B (AT-rich interaction domain 5B)
- LGI1 (leucine rich glioma inactivated 1)
- PIGB (phosphatidylinositol glycan anchor biosynthesis class B)
- NOTCH1 (notch receptor 1)
- ARSL (arylsulfatase L)
- DRD1 (dopamine receptor D1)
- ADH5 (alcohol dehydrogenase 5 (class III), chi polypeptide)
- CA12 (carbonic anhydrase 12)
- ATP9A (ATPase phospholipid transporting 9A)
- GNB5 (G protein subunit beta 5)
- NPAS2 (neuronal PAS domain protein 2)
- GPR161 (G protein-coupled receptor 161)
- DSG2 (desmoglein 2)
- CAV1 (caveolin 1)
- VAT1 (vesicle amine transport 1)
- FRZB (frizzled related protein)
- CRYGA (crystallin gamma A)
- CASQ2 (calsequestrin 2)
- BAZ2A (bromodomain adjacent to zinc finger domain 2A)
- CHRDL1 (chordin like 1)
- APBB2 (amyloid beta precursor protein binding family B member 2)
- DBP (D-box binding PAR bZIP transcription factor)
- CUL5 (cullin 5)
- CCDC40 (coiled-coil domain 40 molecular ruler complex subunit)
- LSM14A (LSM14A mRNA processing body assembly factor)
- NAXD (NAD(P)HX dehydratase)
- ATP2B1 (ATPase plasma membrane Ca2+ transporting 1)
- POLD4 (DNA polymerase delta 4, accessory subunit)
- STX1A (syntaxin 1A)
- ATAD2 (ATPase family AAA domain containing 2)
- DAP (death associated protein)
- BCL11A (BCL11 transcription factor A)
- ADK (adenosine kinase)
- ICAM1 (intercellular adhesion molecule 1)
- SOS2 (SOS Ras/Rho guanine nucleotide exchange factor 2)
- FEZ2 (fasciculation and elongation protein zeta 2)
- CELF3 (CUGBP Elav-like family member 3)
- ARHGAP25 (Rho GTPase activating protein 25)
- AMDHD2 (amidohydrolase domain containing 2)
- CTTN (cortactin)
- SORBS3 (sorbin and SH3 domain containing 3)
- CCL18 (C-C motif chemokine ligand 18)

Down-regulated or lower (34):
HTR2C, GM2A, NR5A2, BNC2, FKBP1A, SHB, PLEKHH3, NUDT7, HTR3A, LPGAT1, AKR1C1, ANK2, POU3F2, ZBTB3, SMNDC1, ZNF783, ELK4, PRPF18, CD164, INPP5B, AKT1, PLCB3, ALCAM, IFRD1, LHX1,
PIP4K2A, AP1S1, CDKN2D, NPR2, WASHC3, SNHG20, MAPRE3, HNF4A, BEX4

Set: CPC011 VCAP 6H-progesterone-10.0
